Organism: Homo sapiens
Source: Enrichr library LINCS L1000 Chem Pert
Set type: genes differentially expressed after treatment with a drug or compound
Resource: https://clue.io/

Up-regulated or higher (38):
- CCL4 (C-C motif chemokine ligand 4)
- GATA3 (GATA binding protein 3)
- COL15A1 (collagen type XV alpha 1 chain)
- UGDH (UDP-glucose 6-dehydrogenase)
- SPP1 (secreted phosphoprotein 1)
- SERPINA5 (serpin family A member 5)
- TCIM (transcriptional and immune response regulator)
- CADM1 (cell adhesion molecule 1)
- CFB (complement factor B)
- MLLT11 (MLLT11 transcription factor 7 cofactor)
- RET (ret proto-oncogene)
- DDIT4 (DNA damage inducible transcript 4)
- IL32 (interleukin 32)
- GJA1 (gap junction protein alpha 1)
- PDHX (pyruvate dehydrogenase complex component X)
- CDKN1A (cyclin dependent kinase inhibitor 1A)
- RGS1 (regulator of G protein signaling 1)
- IFRD1 (interferon related developmental regulator 1)
- SPOCK2 (SPARC (osteonectin), cwcv and kazal like domains proteoglycan 2)
- SLC5A3 (solute carrier family 5 member 3)
- MMP3 (matrix metallopeptidase 3)
- GDF15 (growth differentiation factor 15)
- SOX4 (SRY-box transcription factor 4)
- TGFBI (transforming growth factor beta induced)
- WARS1 (tryptophanyl-tRNA synthetase 1)
- DCPH1 (damage control phosphatase 1)
- PPIG (peptidylprolyl isomerase G)
- STAP2 (signal transducing adaptor family member 2)
- XIST (X inactive specific transcript)
- MTDH (metadherin)
- PRSS23 (serine protease 23)
- CXCL13 (C-X-C motif chemokine ligand 13)
- ASS1 (argininosuccinate synthase 1)
- RHOBTB3 (Rho related BTB domain containing 3)
- RBP1 (retinol binding protein 1)
- GPM6B (glycoprotein M6B)
- CXADR (CXADR cell adhesion molecule)
- ARG2 (arginase 2)

Down-regulated or lower (57):
- HES1 (hes family bHLH transcription factor 1)
- FBP1 (fructose-bisphosphatase 1)
- LTA4H (leukotriene A4 hydrolase)
- TXNIP (thioredoxin interacting protein)
- MYLK (myosin light chain kinase)
- KLHDC2 (kelch domain containing 2)
- KCNMA1 (potassium calcium-activated channel subfamily M alpha 1)
- KLF4 (KLF transcription factor 4)
- CEBPA (CCAAT enhancer binding protein alpha)
- AQP1 (aquaporin 1 (Colton blood group))
- FCGBP (Fc gamma binding protein)
- DPYSL2 (dihydropyrimidinase like 2)
- ATP2A3 (ATPase sarcoplasmic/endoplasmic reticulum Ca2+ transporting 3)
- TNFSF10 (TNF superfamily member 10)
- PLAT (plasminogen activator, tissue type)
- TRIOBP (TRIO and F-actin binding protein)
- COBL (cordon-bleu WH2 repeat protein)
- LOXL1 (lysyl oxidase like 1)
- ADD3 (adducin 3)
- IMPA2 (inositol monophosphatase 2)
- PDGFD (platelet derived growth factor D)
- RGS2 (regulator of G protein signaling 2)
- NT5E (5'-nucleotidase ecto)
- CEACAM5 (CEA cell adhesion molecule 5)
- HOXB2 (homeobox B2)
- LRP10 (LDL receptor related protein 10)
- EIF5A (eukaryotic translation initiation factor 5A)
- SCNN1A (sodium channel epithelial 1 subunit alpha)
- GATA2 (GATA binding protein 2)
- ERBB2 (erb-b2 receptor tyrosine kinase 2)
- HOXA5 (homeobox A5)
- PDCD4 (programmed cell death 4)
- EAPP (E2F associated phosphoprotein)
- CAMK2N1 (calcium/calmodulin dependent protein kinase II inhibitor 1)
- AQP3 (aquaporin 3 (Gill blood group))
- LCN2 (lipocalin 2)
- PYGL (glycogen phosphorylase L)
- KLF2 (KLF transcription factor 2)
- HPGD (15-hydroxyprostaglandin dehydrogenase)
- HBB (hemoglobin subunit beta)
- PTPRK (protein tyrosine phosphatase receptor type K)
- PLAC8 (placenta associated 8)
- RPS4Y1 (ribosomal protein S4 Y-linked 1)
- KRT13 (keratin 13)
- S100A7 (S100 calcium binding protein A7)
- RAB40B (RAB40B, member RAS oncogene family)
- MUC5AC (mucin 5AC, oligomeric mucus/gel-forming)
- MYC (MYC proto-oncogene, bHLH transcription factor)
- EHD2 (EH domain containing 2)
- VIM (vimentin)
- CEACAM6 (CEA cell adhesion molecule 6)
- PLBD1 (phospholipase B domain containing 1)
- COL6A1 (collagen type VI alpha 1 chain)
- MFAP4 (microfibril associated protein 4)
- MBNL2 (muscleblind like splicing regulator 2)
- BNIP3L (BCL2 interacting protein 3 like)
- FOXO4 (forkhead box O4)

Gene set: LJP005 HT29 24H-enzastaurin-10
